Set: PIM1
Organism: Homo sapiens
Source: Harmonizome dataset CM4AI KOLF21J CRISPRi Gene Perturbation Atlas
Set type: gene perturbation
Association: gene-gene perturbation associations by differential expression of gene A following perturbation of gene B
Measurement: gene expression by RNA-seq
Pim-1 proto-oncogene, serine/threonine kinase. The protein encoded by this gene belongs to the Ser/Thr protein kinase family, and PIM subfamily. This gene is expressed primarily in B-lymphoid and myeloid cell lines, and is overexpressed in hematopoietic malignancies and in prostate cancer. It plays a role in signal transduction in blood cells, contributing to both cell proliferation and survival, and thus provides a selective advantage in tumorigenesis. Both the human and orthologous mouse genes have been reported to encode two isoforms (with preferential cellular localization) resulting from the use of alternative in-frame translation initiation codons, the upstream non-AUG (CUG) and downstream AUG codons (PMIDs:16186805, 1825810).[provided by RefSeq, Aug 2011] (NCBI Entrez Gene Database, 5292)

Increased expression (223):
OR2A1, TRH, PRICKLE4, CAMP, NDST4, HYAL4, RRAD, SIRPB2, CDKN2B, GJB5, ADAMTS9, ZNF503, FGD2, ISM2, PVRIG, PLVAP, CFHR4, TMEM212, ENPP6, CD93, PDE6C, SLC6A3, AADACL4, FETUB, NUDT18,
COL15A1, GNRHR, LRRC61, MUC22, NAA11, SLC37A2, LGALS2, CPLX4, TTLL8, FAM229A, CD69, SIGLEC5, TLX2, FABP2, GPR21, UBE2U, NOTUM, TNFRSF4, DEFB124, ARRDC5, CPLX3, ACTL8, PRR20G, RD3, TBC1D3B,
SLC2A5, APOBEC3A, MYZAP, MYPN, HSPA6, WNT16, OR52E4, DUSP8, CMA1, MCHR1, ACP4, PPDPFL, TEX55, CFAP141, SPATA46, RTL5, HTD2, PHF24, ZNF726, CFC1, GPR37L1, MYOC, MIP, TLR8, CYP3A4,
CSNK2A2IP, CBLN3, LIX1, MAG, GGT5, PCK1, C6, OOSP1, IMPG1, FAM228A, HTR3D, PARVG, NDP, UGT2A1, SMCP, TMEM119, GPR85, KLHL33, OVCH1, PRSS55, CST1, THTPA, C11orf97, ADORA3, HHLA2,
GOLGA6D, SCX, ADAM2, SLC6A17, EDN2, ADGRD1, GNA15, FCN1, CMTM5, CPO, TBPL2, ZP1, PMP2, HP, SLC25A52, ENDOU, GLT1D1, KCNF1, CDH19, SYNGR4, IDI2, NCR1, NKX6-3, EFCAB12, PCDHAC2,
ADCY4, CXorf58, CFI, SLC17A8, GFM1, IGSF6, MAB21L3, ODF1, MCCD1, SERPINA5, TEX11, FBXL22, SERPINI2, IL9R, OCM, ITGA8, SP5, WARS2, GPR179, IL18BP, AHSG, SSX3, OR5A1, TOMM7, TMEM156,
ASCL5, IRX1, NRSN1, GYS2, GSTT2, GAD2, PMCH, RNASE6, FAM81B, EN1, TPH1, C10orf90, EPN3, WFDC10A, SPACA3, PRSS54, PIK3C2G, SNTN, MAEL, TMEM45B, DEFB134, LIMS3, ARFGAP2, SLC25A43, TAF10,
PLPP7, GRIN2A, CXCL17, CIB2, MPPED2, BCO1, CSP2, SCRG1, LCOR, NDUFA7, KLB, FKBP10, IQGAP3, TFPI, TMEM97, TMIGD3, TUBA4B, NDUFA10, SLC44A2, TAX1BP3, GRIA4, CPS1, ATMIN, SRGAP2, ROBO1,
GPX3, ROR1, ITGB8, AKAP12, MN1, MFAP2, REL, POLR2D, AGFG1, FBP1, BAK1, PCGF3, SNX29, DIAPH1, VGLL3, TSKU, ACACA, CTXN1, CCT4, CACTIN, ZDHHC14, IL4R, ARHGAP26

Decreased expression (92):
- NLRP10 (NLR family pyrin domain containing 10)
- CD36 (CD36 molecule (CD36 blood group))
- DCST1 (DC-STAMP domain containing 1)
- DCST2 (DC-STAMP domain containing 2)
- LOC114841035 (uncharacterized LOC114841035)
- CDCP2 (CUB domain containing protein 2)
- NOP58 (NOP58 ribonucleoprotein)
- PRRT4 (proline rich transmembrane protein 4)
- HSH2D (hematopoietic SH2 domain containing)
- LCN15 (lipocalin 15)
- SUMO1 (small ubiquitin like modifier 1)
- TNFAIP6 (TNF alpha induced protein 6)
- PMFBP1 (polyamine modulated factor 1 binding protein 1)
- GDNF (glial cell derived neurotrophic factor)
- DIO1 (iodothyronine deiodinase 1)
- LMO1 (LIM domain only 1)
- UPB1 (beta-ureidopropionase 1)
- MCEE (methylmalonyl-CoA epimerase)
- WDR87 (WD repeat domain 87)
- KCND3 (potassium voltage-gated channel subfamily D member 3)
- CFAP418 (cilia and flagella associated protein 418)
- PIM1 (Pim-1 proto-oncogene, serine/threonine kinase)
- NECTIN4 (nectin cell adhesion molecule 4)
- VN1R1 (vomeronasal 1 receptor 1)
- LY6G6D (lymphocyte antigen 6 family member G6D)
- SNAPC1 (small nuclear RNA activating complex polypeptide 1)
- SIGLEC15 (sialic acid binding Ig like lectin 15)
- CCDC175 (coiled-coil domain containing 175)
- SPINK9 (serine peptidase inhibitor Kazal type 9)
- LMNTD2 (lamin tail domain containing 2)
- JSRP1 (junctional sarcoplasmic reticulum protein 1)
- TMEM40 (transmembrane protein 40)
- KRT19 (keratin 19)
- CDC42EP1 (CDC42 effector protein 1)
- FHIT (fragile histidine triad diadenosine triphosphatase)
- MOB3C (MOB kinase activator 3C)
- SUCO (SUN domain containing ossification factor)
- DACT3 (dishevelled binding antagonist of beta catenin 3)
- AR (androgen receptor)
- NDUFAB1 (NADH:ubiquinone oxidoreductase subunit AB1)
- ARHGAP6 (Rho GTPase activating protein 6)
- PMF1 (polyamine modulated factor 1)
- HSPD1 (heat shock protein family D (Hsp60) member 1)
- ZNF490 (zinc finger protein 490)
- TMEM169 (transmembrane protein 169)
- RAB5IF (RAB5 interacting factor)
- PPP1R12B (protein phosphatase 1 regulatory subunit 12B)
- BEND6 (BEN domain containing 6)
- SPCS1 (signal peptidase complex subunit 1)
- ZNF101 (zinc finger protein 101)
- GFY (golgi associated olfactory signaling regulator)
- GPR87 (G protein-coupled receptor 87)
- DEK (DEK proto-oncogene)
- MAP2 (microtubule associated protein 2)
- FAM162A (family with sequence similarity 162 member A)
- MPST (mercaptopyruvate sulfurtransferase)
- CUL4A (cullin 4A)
- NALF1 (NALCN channel auxiliary factor 1)
- RYR1 (ryanodine receptor 1)
- ANKRD54 (ankyrin repeat domain 54)
- CCDC88C (coiled-coil and HOOK domain protein 88C)
- OAZ1 (ornithine decarboxylase antizyme 1)
- ZNF449 (zinc finger protein 449)
- TRIM45 (tripartite motif containing 45)
- ODAD4 (outer dynein arm docking complex subunit 4)
- TLK2 (tousled like kinase 2)
- CALR (calreticulin)
- PPP1R1B (protein phosphatase 1 regulatory inhibitor subunit 1B)
- TNS1 (tensin 1)
- FKBP5 (FKBP prolyl isomerase 5)
- HCN2 (hyperpolarization activated cyclic nucleotide gated potassium and sodium channel 2)
- NOL4 (nucleolar protein 4)
- FAM171B (family with sequence similarity 171 member B)
- CEP43 (centrosomal protein 43)
- ATP1A1 (ATPase Na+/K+ transporting subunit alpha 1)
- RPL17 (ribosomal protein L17)
- FCRLB (Fc receptor like B)
- FAM163B (family with sequence similarity 163 member B)
- TIE1 (tyrosine kinase with immunoglobulin like and EGF like domains 1)
- NRSN2 (neurensin 2)
- CAV3 (caveolin 3)
- MAGT1 (magnesium transporter 1)
- LARP6 (La ribonucleoprotein 6, translational regulator)
- FOCAD (focadhesin)
- NMNAT1 (nicotinamide nucleotide adenylyltransferase 1)
- PHYHD1 (phytanoyl-CoA dioxygenase domain containing 1)
- ZNF394 (zinc finger protein 394)
- FAM227B (family with sequence similarity 227 member B)
- SART1 (spliceosome associated factor 1, recruiter of U4/U6.U5 tri-snRNP)
- CSNK2A1 (casein kinase 2 alpha 1)
- TUBG1 (tubulin gamma 1)
- PPID (peptidylprolyl isomerase D)
